Organism: Homo sapiens
Source: Enrichr library HDSigDB Human 2021
Set type: gene signatures collected for Huntington's disease research
Resource: https://www.hdinhd.org/

Genes (31):
- ADAM11 (ADAM metallopeptidase domain 11)
- ANKRD63 (ankyrin repeat domain 63)
- ARHGEF17 (Rho guanine nucleotide exchange factor 17)
- CAMKK1 (calcium/calmodulin dependent protein kinase kinase 1)
- CNKSR2 (connector enhancer of kinase suppressor of Ras 2)
- CRACDL (CRACD like)
- CRYAB (crystallin alpha B)
- DNAJB1 (DnaJ heat shock protein family (Hsp40) member B1)
- ERC2 (ELKS/RAB6-interacting/CAST family member 2)
- GRIN2A (glutamate ionotropic receptor NMDA type subunit 2A)
- HOMER3 (homer scaffold protein 3)
- HSPA1A (heat shock protein family A (Hsp70) member 1A)
- HSPA1B (heat shock protein family A (Hsp70) member 1B)
- HTT (huntingtin)
- ITPKA (inositol-trisphosphate 3-kinase A)
- KCTD4 (potassium channel tetramerization domain containing 4)
- LZTS3 (leucine zipper tumor suppressor family member 3)
- MLF2 (myeloid leukemia factor 2)
- PHF14 (PHD finger protein 14)
- PLEKHA2 (pleckstrin homology domain containing A2)
- PPP1R1B (protein phosphatase 1 regulatory inhibitor subunit 1B)
- PRKCB (protein kinase C beta)
- PRRT3 (proline rich transmembrane protein 3)
- RASGRP1 (RAS guanyl releasing protein 1)
- RGS12 (regulator of G protein signaling 12)
- RPH3A (rabphilin 3A)
- SCN4B (sodium voltage-gated channel beta subunit 4)
- SEMA7A (semaphorin 7A (JohnMiltonHagen blood group))
- SMAD3 (SMAD family member 3)
- STXBP6 (syntaxin binding protein 6)
- WFS1 (wolframin ER transmembrane glycoprotein)

Set: Down-regulated Proteins In Hippocampus Of 10 Mon HD Q175 Mice Vs Q20 PXD005538
